Organism: Mus musculus
Source: Enrichr library RNAseq Automatic GEO Signatures Mouse
Set type: genes differentially expressed between conditions of a GEO RNA-seq study

Up-regulated or higher (250):
1700006A11Rik, 1700024B05Rik, 1700102P08Rik, 4930579G24Rik, 4933406P04Rik, 4933412E24Rik, 4933414I15Rik, Acvr1b, Adprh, Agbl2, Ago4, Ankrd10, Anp32b, Apba1, Api5, Aplp2, Arfgap2, Arhgap20, Arid2, Arl6ip1, Atxn7l3b, Baz1a, BC049730, Bcl7b, Brd8dc,
Bub3, Calm2, Casc3, Ccar2, Ccdc77, Ccp110, Cdc42ep3, Cdc42ep4, Cdca8, Cdk2, Cdkl4, Cdkn2d, Celsr2, Cep85, Cers3, Chst1, Cks2, Cnnm4, Coprs, Cry1, Crybg3, Cul4a, Cyp11a1, Cyp17a1, D030056L22Rik,
Dcph1, Ddx19b, Ddx39a, Dhx9, Diablo, Dnaaf10, Dnaaf4, Dnah7a, Dnah7c, Dnmt1, Dock7, Dut, Echdc1, Eif2b1, Elf2, Eloa, Emsy, Epn2, Exd2, Fam174b, Fam181a, Fam221a, Fancg, Fbn2, Fbxo3,
Fbxo43, Fbxo9, Fignl1, Fktn, Flcn, G3bp1, Glipr1l2, Gm18609, Gm5878, Gm5930, Gmcl1, Gmnn, Gopc, Gtf2e1, Gtf3c1, Gtf3c4, H2bc21, Hepacam2, Hnrnpa0, Hnrnpl, Hnrnpm, Hyou1, Icmt, Id4, Ift20,
Ift70a1, Ift80, Ikzf5, Ilf3, Insl3, Kat7, Kctd7, Khdrbs1, Kif24, Kif4-ps, Kmt2d, Kpnb1, L3mbtl2, Lbr, Lcn2, Lef1, Lin52, Lpxn, Lrrc61, Lypd11, Lyrm9, Macroh2a1, Marf1, Mark2, Mdc1,
Mesd, Mgll, Mib2, Mlc1, Mlh3, Mllt10, Mphosph8, Mrgbp, Mrpl45, Myef2, Naa40, Natd1, Nck1, Nelfa, Nfrkb, Nr2c2, Pbk, Pcbp1, Pcgf6, Pdcd7, Pde10a, Pfn1, Phf2, Phf21a, Piwil1,
Pld6, Plekha5, Pnma8a, Pomc, Pou5f2, Pou6f1, Ppp5c, Prc1, Prmt5, Prok2, Prpf8, Prss43, Psma8, Pspc1, Ptgds, Ptpa, Rab11b, Rassf1, Rbbp4, Rgp1, Rnf144b, Rnf166, Rnf6, Rnls, Rps27a,
Rsph1, Sae1, Sav1, Sdf2l1, Sdr39u1, Sesn3, Skap2, Slc2a3, Smarcd1, Smg9, Snx27, Spats2, Spdye4b, Speer1a, Speer1j, Speer1n, Sprtn, Srrm1, Ssna1, Stambp, Stambp-ps1, Stau1, Stmn1, Stom, Susd5,
Syvn1, Tacc1, Taf2, Taok2, Tcam1, Tchp, Tdrd1, Tdrd12, Tdrd5, Tesmin, Tfdp1, Tgfa, Them6, Thrap3, Tkfc, Tmed4, Tmem106c, Tmem18, Tmem181a, Tmem234, Tmem80, Tnpo2, Tnpo3, Tomm34, Topors,
Ttc5, Ttc8, Tuba3a, Tuba3b, Tyk2, Ube2t, Ube2v1, Ube4a, Ufl1, Upf1, Uqcrc2, Urb1, Vamp3, Vamp4, Vamp5, Zfhx3, Zfp212, Zfp318, Zfp346, Zfp638, Zfp956, Zkscan7, Zmynd10, Sp2, Zup1

Down-regulated or lower (250):
1700001F09Rik 1700001K19Rik 1700001O22Rik 1700009N14Rik 1700011L22Rik 1700012A03Rik 1700013G24Rik 1700016H13Rik 1700022A21Rik 1700029H14Rik 1700031M16Rik 1700034E13Rik 1700034J05Rik 2610318N02Rik 2810408A11Rik 4921539E11Rik 4930503B20Rik 4933411K16Rik 5031439G07Rik Ace Acsbg2 Acsl1 Acte1 Actg2 Actl7a
Actrt2 Adam1a Adam20 Adam24 Adam4 Adam6a Agpat2 Aif1 Akap1 Akap19 Akap3 Akap4 Allc Ankef1 Arhgef2 Asb17 Atl3 Atp1a4 Atp1b3 Atxn3 Azin2 BB014433 Bbx BC048671 BC100451
Bcl2l14 Bpifa3 Ca2 Cabs1 Cabyr Capza3 Carhsp1 Cast Cby2 Ccdc70 Ccdc91 Cdc14a Cdc14b Cdrt4 Cdv3 Cep85l Chl1 Clip4 Clmn Clpb Cpeb3 Csnk1g2 Cul4b D7Ertd443e Dbil5
Dcun1d1 Ddi1 Dgkh Dlgap4 Dnaja4 Dnajb8 Dnajc5b Dynll2 Dynlt5 Eef1d Epb41l2 Epb41l3 Fam110a Fam217a Fam220a Fam81b Fhl5 Fndc8 Fscb Fscn3 Fundc2b Galntl5 Gapdhs Garin1a Garin1b
Garin2 Glul Gpd2 Gpi1 Grip1 Gsg1 Gstt4 H1f7 H1f9 H2AFB1 Habp4 Herpud2 Hipk4 Hk1 Hspa1l Iqcf3 Irgc Izumo3 Kcnu1 Kif17 Klf4 Klhl10 Knstrn Lipe Lrp2bp
Lrrc18 Lrrc37a Lrrc57 Lrrc74a Lrrc8b Luzp1 Mex3d Mfap3l Mical3 Misfa Mlf1 Ms4a5 NAT6 Nbr1 Nt5c1b Oaz3 Odf1 Osgin1 Otub2 Otud4 Oxct2a Oxct2b Pacs2 Pde1a Pdzd8
Pdzk1 Pgk2 Phlpp1 Phospho1 Pkm Plcz1 Plekhh2 Pp2d1 Ppm1a Ppp2r2b Ppp4r1 Ppt1 Prkar2a Prkcd Prm1 Prm2 Proca1 Prss58 Pwwp2b Tns1 Rab3il1 Rbm4b Retreg1 Rgsl1 Rmnd1
Rnf133 Rnf138 Samd4 Skp2 Slc16a7 Slc30a4 Slfnl1 Smap1 Smcp Sorbs3 Sort1 Spaca1 Spag6 Spata18 Spata19 Spata20 Spata21 Spata3 Spata31 Spata31f3 Spata32 Spata6 Spata6l Spata7 Spem1
Spem2 Spmap2 Spmip4 Spmip6 Spmip8 Sppl2c Spz1 Sqor St6galnac2 St8sia3 Stard10 Stat4 Tasor2 Tbc1d21 Tent5c Tfam Tlcd4 Tle3 Tln2 Tmc5 Tmc7 Tmco2 Tmco5a Tmem131l Tmem225
Tmem53 Tnp1 Tnp2 Tppp2 Trim36 Tssk1 Tssk3 Tssk6 Ttll10 Ttll7 Tuba4a Txndc2 Ubl3 Ubl4b Ubqln3 Ubqlnl Vars1 Vash2 Vasp Vsig1 Wdr64 Zan Zfand6 Zfp474 Znrf4

Gene list: H3K27 Acetylation Late Spermatogenesis GSE107398 1
Study: GSE107398
